Organism: Homo sapiens
Source: ChEA3 benchmark signatures
Content: genes that go up after a single transcription factor is knocked out, knocked down or overexpressed (GEO study)

Genes (336):
ARF4, RASA1, TTC3, NKTR, SDCBP, DICER1, FADS2, ITGA1, ALCAM, RNF213, FKBP1A, ADAM8, TIMP2, MAP4, APLP2, SMG1, BCL9L, DUSP4, ERRFI1, GALNT1, BNIP3L, SEC31A, ARHGAP5, DDIT4, COA1,
ZMYND8, TNFSF15, ITGA2, TGFBR2, GOLGB1, CALU, SBF1, ARFGAP3, CTNNA1, SLC25A37, TFRC, NT5E, AGO2, BAZ2A, GM2A, SLC39A7, EDIL3, DYNC1LI2, MXD4, PACS1, GALNT18, SOD2, TNPO1, BRWD1, CCND1,
ARL4C, CDK2AP1, NAV1, LDLR, KMT2C, FMNL2, HMGA2, CDC42BPA, COL5A1, SPRY4, MORC4, INPPL1, JUND, CD164, ZMIZ1, PLAT, MMP14, APP, ABCA1, FAT1, SRSF10, GNB1, SPAG9, GLS2, AKR1B1,
ACACA, SERINC3, HSPH1, TRIB2, SNTB2, HSP90B1, SIN3B, CD59, SEC23A, NPEPPS, TGFBR1, PCSK9, TMEM38A, ADD1, TPT1, HNRNPH1, COL6A1, UBASH3A, MAGED2, MAGED1, ELOVL6, B4GALT5, ANTXR2, MLXIP, TGOLN2,
TRIO, UBC, ESYT2, ZSWIM8, ASAP2, TMEM245, MAVS, FLNB, KCTD20, RNF145, MCFD2, E2F7, YWHAG, EIF4A2, SF3B1, SPRY2, DNHD1, ANXA5, PABPC1, COL18A1, MYH9, PXDN, NFAT5, GNAS, ITPRID2,
TPCN1, TMEM263, FOXK1, GRAMD2B, EIF4EBP2, B2M, AVL9, STK38, GOLGA4, DDX3X, SREBF1, KIAA0319L, SLC6A6, ZBTB4, ATP1B1, CHD3, SRPRA, TAPBP, NAV2, H6PD, OGT, COLGALT1, STC1, BMP4, TNFRSF10B,
HMGCS1, TM9SF2, NIBAN2, RHOBTB3, ZC3H11A, CTNNB1, SORT1, RPS4X, ARHGAP29, ARPC5, COL4A2, CIC, CPEB2, SYNJ2, PJA2, EEF1A1, NACC2, ZFHX3, AHNAK, KDELR2, RBMS2, ATP8A1, DLG5, MACF1, PRRC2B,
AGRN, ATXN3, FNDC3B, PLOD2, SLC5A3, GNG12, TXNRD1, DAG1, ITGA6, GGCX, GLG1, HSPG2, SLC22A5, CANX, SUN1, PMEPA1, TEAD1, GRN, CSGALNACT2, PDZD8, SLC16A3, GSPT1, PGK1, MYL12B, ARL6IP1,
MAPK13, SRRM2, SQSTM1, FAM114A1, ANXA1, ZFAND5, HIF1A, CDC42BPB, CSF1, CDK6, FUT8, GALNT5, DMBT1, EGFR, ELK3, VMP1, NBEAL2, FTH1, DNPEP, LRRK1, LAMC1, CTTN, PTPN14, LPIN2, NRP1,
IL6ST, DNM2, ATXN1, COPB1, ARHGEF12, SOX4, BOD1L1, SEPTIN6, IGF2R, DDX5, LOX, NRSN1, DDX17, AFF4, MLEC, ABR, NUMA1, COL7A1, MAPK8IP3, LPP, CAPN2, DHCR24, ADAM19, GPR107, SH2B3,
ITGB1, RESF1, BBX, EHF, HECTD4, CST3, FOXP4, TENM1, TXNDC5, CALB2, UBR4, MORF4L2, ATRX, ACSL3, TSC22D1, GALNT10, COL13A1, RPL13A, PNPLA6, PEG10, SLC17A5, PRSS2, GNS, PANK3, SEC16A,
MED13, GSN, CLCN3, ACSL5, ERO1A, S100A6, CCDC14, SUGP2, FLRT2, SRSF11, TXNIP, LRP10, TIMP3, SREBF2, CAPRIN2, CSDE1, TANC2, LENG8, MEF2A, COPA, DST, SMIM14, PLEC, COLGALT2, IGFBP7,
LEPROT, ABHD2, PLLP, NCOR2, KRT19, HDLBP, PIK3R2, GTF2I, TMSB4X, RPS29, FN1, CD46, ADAMTS12, MGAT4B, LMAN1, CTSD, JMJD1C, OGA, CD99L2, PDCD6IP, SLC6A4, CST1, INF2, MAP4K4, LPIN1,
HP1BP3, SH3PXD2A, TMEM167A, LGALS3BP, ATP1A1, PTPRM, SRSF5, RLIM, SETD5, TOMM34, SPINT2

Experiment: TP53 SIRNA MDAMB231 HUMAN GSE68248 RNASEQ UP
